tyramine
Homo sapiens, Harmonizome dataset LINCS L1000 CMAP Chemical Perturbation Consensus Signatures

Set type: small molecule perturbation
Association: gene-small molecule associations by differential expression of gene following small molecule perturbation
Measurement: gene expression by L1000 assay

Increased expression (1):
MTA1
